Organism: Homo sapiens
Source: Harmonizome dataset Tahoe Therapeutics Tahoe 100M Perturbation Atlas
Set type: drug perturbation
Association: gene-drug perturbation associations by differential expression of gene following drug perturbation
Measurement: gene expression by RNA-seq

Increased expression (100):
COL6A3 ERRFI1 MYH9 EFNA5 NRXN3 GLIS3 TRIO PSD3 EGFR AHNAK GSE1 SMYD3 RUNX1 HMGA2 PRELID2 COL5A1 SETBP1 LOXL2 SMAD3 SPTBN1 MACF1 PTPN12 AGAP1 EXT1 KLF7
PPFIBP1 MAP4K4 FN1 IL6ST IMMP2L KYNU EXOC4 SPRED2 JARID2 GLS2 ATP13A3 PRICKLE2 IGFBP3 SLC4A7 CDH11 MEF2A BRIP1 BBS9 CRIM1 SHB TNS3 AUTS2 FNDC3B MAP1B HIP1
HIVEP3 MBD5 FAM13A LOX NR3C1 HPCAL1 USP34 ZBTB20 PALM2AKAP2 MSN ELL2 MYCBP2 GBE1 PTPRM DPYD SAMD4A DYNC1H1 FBXL7 DNAH11 NCOR2 CACNA1C ANO6 VEGFC ATXN1 GFPT2
ALK PDGFC ACTN1 NF1 UBR5 ASPH DST FMNL2 VCL ABLIM3 ESYT2 PFKFB4 KCNMA1 ZEB2 CDK14 PTPN14 HIPK2 ETS1 ANTXR2 METTL15 RBMS1 HIVEP2 SSBP2 STK17A NRP1

Decreased expression (100):
- VIM (vimentin)
- GAPDH (glyceraldehyde-3-phosphate dehydrogenase)
- HLA-B (major histocompatibility complex, class I, B)
- MT2A (metallothionein 2A)
- TMSB10 (thymosin beta 10)
- B2M (beta-2-microglobulin)
- FTL (ferritin light chain)
- PTMA (prothymosin alpha)
- HSP90B1 (heat shock protein 90 beta family member 1)
- SPARC (secreted protein acidic and cysteine rich)
- CXCL8 (C-X-C motif chemokine ligand 8)
- TMEM158 (transmembrane protein 158)
- TPT1 (tumor protein, translationally-controlled 1)
- POTEF (POTE ankyrin domain family member F)
- ENO1 (enolase 1)
- MT1X (metallothionein 1X)
- PDIA3 (protein disulfide isomerase family A member 3)
- S100A9 (S100 calcium binding protein A9)
- LGALS1 (galectin 1)
- TGFBI (transforming growth factor beta induced)
- RPS6 (ribosomal protein S6)
- EIF1 (eukaryotic translation initiation factor 1)
- S100A6 (S100 calcium binding protein A6)
- SERPINE2 (serpin family E member 2)
- ACTG1 (actin gamma 1)
- VDAC1 (voltage dependent anion channel 1)
- HLA-C (major histocompatibility complex, class I, C)
- HSPA5 (heat shock protein family A (Hsp70) member 5)
- RPS8 (ribosomal protein S8)
- HLA-A (major histocompatibility complex, class I, A)
- SEPTIN7 (septin 7)
- RPL35A (ribosomal protein L35a)
- GNAS (GNAS complex locus)
- RPL37A (ribosomal protein L37a)
- HSP90AB1 (heat shock protein 90 alpha family class B member 1)
- ADM (adrenomedullin)
- RPL31 (ribosomal protein L31)
- RPL36 (ribosomal protein L36)
- TAX1BP1 (Tax1 binding protein 1)
- GOLGA4 (golgin A4)
- RPLP1 (ribosomal protein lateral stalk subunit P1)
- RPL15 (ribosomal protein L15)
- NUCKS1 (nuclear casein kinase and cyclin dependent kinase substrate 1)
- LMNA (lamin A/C)
- RPL11 (ribosomal protein L11)
- LDHA (lactate dehydrogenase A)
- RPLP2 (ribosomal protein lateral stalk subunit P2)
- P4HB (prolyl 4-hydroxylase subunit beta)
- SERPINE1 (serpin family E member 1)
- S100A10 (S100 calcium binding protein A10)
- RACK1 (receptor for activated C kinase 1)
- RRBP1 (ribosome binding protein 1)
- RPS27A (ribosomal protein S27a)
- PKM (pyruvate kinase M1/2)
- TIMP1 (TIMP metallopeptidase inhibitor 1)
- RPS14 (ribosomal protein S14)
- CALM1 (calmodulin 1)
- YWHAB (tyrosine 3-monooxygenase/tryptophan 5-monooxygenase activation protein beta)
- RPL34 (ribosomal protein L34)
- PFN1 (profilin 1)
- RPS19 (ribosomal protein S19)
- RPS23 (ribosomal protein S23)
- HSP90AA1 (heat shock protein 90 alpha family class A member 1)
- DSTN (destrin, actin depolymerizing factor)
- PPDPF (pancreatic progenitor cell differentiation and proliferation factor)
- TUBA1B (tubulin alpha 1b)
- RPL12 (ribosomal protein L12)
- RPS12 (ribosomal protein S12)
- ATF4 (activating transcription factor 4)
- UBC (ubiquitin C)
- RPL26 (ribosomal protein L26)
- PLOD1 (procollagen-lysine,2-oxoglutarate 5-dioxygenase 1)
- CHCHD2 (coiled-coil-helix-coiled-coil-helix domain containing 2)
- PSMA7 (proteasome 20S subunit alpha 7)
- LOC102724023 (glutamine amidotransferase class 1 domain containing 3B)
- PTP4A2 (protein tyrosine phosphatase 4A2)
- CALR (calreticulin)
- MYADM (myeloid associated differentiation marker)
- RPS25 (ribosomal protein S25)
- RPL19 (ribosomal protein L19)
- RPS13 (ribosomal protein S13)
- PABPC1 (poly(A) binding protein cytoplasmic 1)
- P4HA1 (prolyl 4-hydroxylase subunit alpha 1)
- RPL37 (ribosomal protein L37)
- CD63 (CD63 molecule)
- ARL6IP1 (ARL6 interacting reticulophagy regulator 1)
- TMSB4X (thymosin beta 4 X-linked)
- SERF2 (small EDRK-rich factor 2)
- RPS21 (ribosomal protein S21)
- TIMP3 (TIMP metallopeptidase inhibitor 3)
- RPL32 (ribosomal protein L32)
- HM13 (histocompatibility minor 13)
- RPLP0 (ribosomal protein lateral stalk subunit P0)
- PDIA6 (protein disulfide isomerase family A member 6)
- PRSS23 (serine protease 23)
- CAVIN1 (caveolae associated protein 1)
- CIRSR (corepressor of RBPJ and splicing regulator)
- KPNB1 (karyopherin subunit beta 1)
- RSL1D1 (ribosomal L1 domain containing 1)
- ATP5F1E (ATP synthase F1 subunit epsilon)

Set: Folic acid_SW 1088
Folic acid perturbation in SW 1088 cell line (Tahoe Therapeutics)
